CCL21
Homo sapiens, Harmonizome dataset LINCS L1000 CMAP CRISPR Knockout Consensus Signatures

chemokine (C-C motif) ligand 21. This antimicrobial gene is one of several CC cytokine genes clustered on the p-arm of chromosome 9. Cytokines are a family of secreted proteins involved in immunoregulatory and inflammatory processes. The CC cytokines are proteins characterized by two adjacent cysteines. Similar to other chemokines the protein encoded by this gene inhibits hemopoiesis and stimulates chemotaxis. This protein is chemotactic in vitro for thymocytes and activated T cells, but not for B cells, macrophages, or neutrophils. The cytokine encoded by this gene may also play a role in mediating homing of lymphocytes to secondary lymphoid organs. It is a high affinity functional ligand for chemokine receptor 7 that is expressed on T and B lymphocytes and a known receptor for another member of the cytokine family (small inducible cytokine A19). [provided by RefSeq, Sep 2014] (NCBI Entrez Gene Database, 6366)

Link: https://ncbi.nlm.nih.gov/gene/6366
Set type: gene perturbation
Association: gene-gene associations by differential expression of gene A following perturbation of gene B
Measurement: gene expression by L1000 assay

Increased expression (250):
CA2, CXCL12, SPRED2, XPO7, ADD3, S100A7, ID1, BEX1, UBE2E3, SPINK5, HPGD, TSPAN8, REEP5, TFDP1, ACTA2, SPARC, CCNG1, ID3, XIC, EXOC5, CXCL14, CD200, PIGP, F2RL1, PRDX2,
MRPL19, PI3, LYZ, DCTN4, NEBL, IFI27, CEACAM5, CYP4B1, LGALS13, OXA1L, HSPD1, IVNS1ABP, CEMIP, MECOM, GPC3, ID4, MRPS33, ITGA6, YIPF5, EGR2, SLC16A1, COMMD10, FZD6, LGALS3BP, PHLDA1,
FERMT1, RBBP4, TMEM230, LY6D, SLC35A5, ITM2C, TAF9B, FOLR1, GCH1, GYPC, ME2, SCAMP1, HOPX, COX7B, MCL1, BEX3, ADH5, HEY1, NRN1, PPARG, EIF5, PDHB, ACOX2, ALDH5A1, RPP40,
RETREG1, HBB, DLK1, SET, BTG3, GLT8D2, KRT1, JPT1, FBN1, CFI, OPHN1, FABP7, RGCC, SERPINB4, FOXG1, IFRD2, SPRR1A, MRPS28, PLS3, DKK1, RCAN1, GART, NREP, DEFB1, MFAP2,
SERPINB3, GMFG, TMEM204, LAGE3, CLIC5, CLDND1, GRP, MRPS18B, RMND1, CRABP2, FGFR1, FLRT3, PSMA3, PRRX1, ETFB, CRABP1, DOK5, RHOA, ESD, ATP10B, TTC1, KRT81, GDI2, GPA33, NDN,
SKIC8, BLTP2, CALML3, LTB, HACD3, RSL1D1, IFITM1, NSG1, NEK7, NFATC3, STON1, STOM, CEP15, MEG3, FIS1, MRPL17, EGR3, PXDN, OAS1, GGH, S100P, ACOT7, MCTS1, TUBB2B, LMO2,
RCN2, ARID4A, PLP1, PTPRZ1, RBMS1, SRPX2, EIF2S2, GAB2, EIF4EBP1, ATP5F1C, OLFML3, ATP5PD, ASH2L, CNN2, GABARAPL2, MAGED2, CDC42, NPM1, LMCD1, GNAI3, CLNS1A, CST7, GNA13, APEX1, DENND1B,
MX2, C1QBP, CASP10, DHRS3, TIMM8B, PCSK1N, MED6, ACAA2, KLF6, CANX, TRAM1, BMP2, MFAP4, SELENOP, ICAM3, EGLN3, PRKCQ, HSBP1, S100B, RHOH, MRPL23, ISG15, YIPF6, ZNF207, ATRAID,
MOCS2, FABP4, TOX, MAP2K6, LRRC17, ID2, ENPP2, CRYZ, LAPTM4B, IFIT1, RUVBL1, NDUFAB1, SDHB, NQO2, POPDC3, EDN3, IFI16, NOLC1, IVL, GATC, SNRNP25, CLEC2B, POLR3K, ABCG2, AK2,
HIKESHI, FUT8, SPRR1B, SELENOT, OAZ1, SLC67A1, LTA4H, KRCC1, CD93, CD55, TSPAN3, MOXD1, SERPINB9, RAB4A, CTTN, MXI1, TNNC1, TCTN3, TMEM45A, IGBP1, EMP2, PLPBP, XRCC5, KRT20, DMAC2L

Decreased expression (248):
TIMM22, APOD, CYP1B1, TMEM158, HS2ST1, RPS4Y1, MMP7, TPSAB1, DEPTOR, SORBS2, GSDME, SOX9, CD9, CHI3L1, NOTCH2, NEAT1, PROM1, SCGB2A2, PTK2B, KANK1, MAP7, SPOCK1, STK26, HDAC9, PDLIM4,
PIK3R1, TGM2, TSPAN12, ACSL1, GNA11, LTF, PLA2G7, AGR2, HAUS3, PLOD2, ADAM9, PMP22, CNR1, PIEZO1, CENPU, KRT19, GPNMB, GRIA2, NRCAM, WDR7, FTH1, PCP4, NUPR1, SLC25A4, KCND3,
NBPF10, LCN2, DDAH1, PXDC1, OSBPL10, SNRNP70, CROCCP2, KCTD5, SLC4A2, CPSF4, VAV3, CAPN1, NOTCH2NLA, SLC38A1, KDM5D, NPY, DIPK1A, CXCL1, ARHGEF18, RRAGD, DGKZ, KRT7, H1-2, IPO13, NKX3-1,
PAEP, EML3, CDC20, PID1, RTN3, EMP3, SUGP2, SERPINF1, EFHD2, SLC2A6, MLPH, VAMP1, GLRX2, KLHL24, SMURF2, PLXNB2, RAPSN, DDX3Y, ANKRD36, XYLT1, SCGB1D2, P4HTM, TOX3, DEGS1, GALNT1,
PIP5K1C, MUC1, PDE4DIP, NACC2, BTG1, ARHGAP29, GUSB, DOCK4, IGFBP1, BTF3P11, TGFBI, RABEP2, ITGA8, SIDT2, CD84, GATAD2A, ALDH8A1, ACSL3, YBX3, TGFB1I1, C2CD2, AKAP8L, BLNK, TXNIP, HIP1R,
SIKE1, MIOS, G6PD, NXN, MAN1C1, SOD2, SEC16A, ZNF91, KLK3, SH3BGRL, YKT6, PTPRD, GADD45A, MACROD1, TPD52L1, VTCN1, ZCCHC2, TNC, PNKP, ADAMDEC1, CEP70, CDK17, ZFP36L1, SCAF4, NPAS2,
ARL8B, ADARB1, NAPA, BIK, PILRB, WSB1, RAB8A, ZMIZ2, RAMP1, MYB, CLGN, ELAPOR1, C3, IRS2, FADS1, SKIC2, MAD1L1, TLN1, NSMF, COBL, HMGB2, PLD3, HGS, CXCL5, ABCC5,
PIK3CA, DPP4, MYO10, CLCN7, SCRG1, CAMTA2, DNAJB2, ABCB6, CUL9, MAOA, RANGAP1, SRRM2, KLK2, SPON2, SCPEP1, ACADVL, TGFB1, SLC44A4, FAIM, ZBTB18, LIPG, DENND4B, TSPO, GHR, CCN3,
PYGL, TRPM4, SMG7, DNMBP, INPP5A, FADS3, ARHGAP22, HS3ST2, TAPBP, GABRP, H1-0, LRFN4, PLA2G2A, WTAP, NSUN5P1, KIAA0930, AMIGO2, ZNF12, STK38, HOXC10, ATG4B, LEF1, ANAPC2, PEX6, PASK,
DES, COMT, NOTCH1, PLXNB1, BASP1, ZNF83, SOAT1, TRIM37, ABCA2, INTS15, ALDH1A1, SNAPC4, TIMP4, IGHMBP2, ELF5, ARHGEF7, EIF1AY, MRPS2, APMAP, CRYM, MAPKBP1, SCGB2A1, PGAP3
